# salsolidin-2463

Organism: Homo sapiens
Source: Harmonizome dataset CMAP Signatures of Differentially Expressed Genes for Small Molecules
Set type: small molecule perturbation
Association: gene-small molecule associations by differential expression of gene following small molecule perturbation
Measurement: gene expression by microarray

Increased expression (99):
TAS2R1, SDS, STAG3L4, NAP1L2, ITPKC, GPR161, RAB11FIP3, RNF25, GLB1L, IL9R, TMOD1, MYBPH, EXOSC2, ACSF2, CLMN, ADAM22, GPX2, PHF8, EFR3B, AP1M2, PDLIM7, RAB26, COL1A1, MXD4, RTEL1,
SYNDIG1, CTDSPL, MSX2, MUC1, KIF3A, AKAP8L, TIMP2, KCNJ5, SCNN1G, EPHB2, RAB11B, TSC22D2, CTSE, WDR59, STS, SH3TC1, PRY, CTSF, CRABP2, EFNA4, WFDC2, OLAH, HOXA11, CACNA1G, KHK,
GUCA1A, PPP1R13B, H2BC15, SEMA4F, PLD3, HOXB2, KLHL35, NOVA2, QPCTL, NXPH4, SYDE1, RPL13, FCMR, PTCRA, CASZ1, SHOX2, ZNF778, MYOF, KRT9, NPHS1, CD320, RASGRP2, CCR9, TTC38, ZNF749,
RHAG, OSBPL10, TBC1D2, PADI4, ARID4B, NPHP1, GPR31, COPA, ABTB2, CD84, GP5, LTBP1, TSPAN9, THTPA, FOXG1, DCAF4, MTCL2, CREM, LMTK2, PLSCR3, ALDH8A1, CNTNAP1, WNT16, POU4F1

Decreased expression (99):
- CLEC2D (C-type lectin domain family 2 member D)
- MAVS (mitochondrial antiviral signaling protein)
- FNBP1L (formin binding protein 1 like)
- TEP1 (telomerase associated protein 1)
- MDM4 (MDM4 regulator of p53)
- PMFBP1 (polyamine modulated factor 1 binding protein 1)
- ACADSB (acyl-CoA dehydrogenase short/branched chain)
- TAS2R10 (taste 2 receptor member 10)
- PIPOX (pipecolic acid and sarcosine oxidase)
- DRAM1 (DNA damage regulated autophagy modulator 1)
- CARF (calcium responsive transcription factor)
- DRC9 (dynein regulatory complex subunit 9)
- C1QTNF3 (C1q and TNF related 3)
- ZNF350 (zinc finger protein 350)
- AGO4 (argonaute RISC component 4)
- DGAT1 (diacylglycerol O-acyltransferase 1)
- DNMT3B (DNA methyltransferase 3 beta)
- KIF13B (kinesin family member 13B)
- DGKG (diacylglycerol kinase gamma)
- PIK3R2 (phosphoinositide-3-kinase regulatory subunit 2)
- BTBD8 (BTB domain containing 8)
- SMU1 (SMU1 DNA replication regulator and spliceosomal factor)
- ANXA2P2 (annexin A2 pseudogene 2)
- ST8SIA5 (ST8 alpha-N-acetyl-neuraminide alpha-2,8-sialyltransferase 5)
- NECTIN2 (nectin cell adhesion molecule 2)
- MRM1 (mitochondrial rRNA methyltransferase 1)
- ANKRD55 (ankyrin repeat domain 55)
- MTNAP1 (mitochondrial nucleoid associated protein 1)
- PARPBP (PARP1 binding protein)
- TAOK1 (TAO kinase 1)
- FSTL3 (follistatin like 3)
- ZDHHC14 (zDHHC palmitoyltransferase 14)
- TMEM267 (transmembrane protein 267)
- SFMBT1 (Scm like with four mbt domains 1)
- SENP7 (SUMO specific peptidase 7)
- METTL2B (methyltransferase 2B, tRNA N3-cytidine)
- MAP3K2 (mitogen-activated protein kinase kinase kinase 2)
- CEP295 (centrosomal protein 295)
- YPEL1 (yippee like 1)
- ZSCAN16 (zinc finger and SCAN domain containing 16)
- EEIG1 (estrogen-induced osteoclastogenesis regulator 1)
- ZNF862 (zinc finger protein 862)
- FBP1 (fructose-bisphosphatase 1)
- SLC22A14 (solute carrier family 22 member 14)
- RNASEL (ribonuclease L)
- ABHD17B (abhydrolase domain containing 17B, depalmitoylase)
- R3HCC1L (R3H domain and coiled-coil containing 1 like)
- WDR62 (WD repeat domain 62)
- PYGB (glycogen phosphorylase B)
- IL22 (interleukin 22)
- FKBP5 (FKBP prolyl isomerase 5)
- PEX26 (peroxisomal biogenesis factor 26)
- TSPAN5 (tetraspanin 5)
- STK25 (serine/threonine kinase 25)
- PORCN (porcupine O-acyltransferase)
- CLCN2 (chloride voltage-gated channel 2)
- MAP4K3 (mitogen-activated protein kinase kinase kinase kinase 3)
- MINDY1 (MINDY lysine 48 deubiquitinase 1)
- COL15A1 (collagen type XV alpha 1 chain)
- TFAP4 (transcription factor AP-4)
- ZNF480 (zinc finger protein 480)
- SALL2 (spalt like transcription factor 2)
- ZNF528 (zinc finger protein 528)
- SIRT2 (sirtuin 2)
- SETD1A (SET domain containing 1A, histone lysine methyltransferase)
- ST8SIA4 (ST8 alpha-N-acetyl-neuraminide alpha-2,8-sialyltransferase 4)
- LTBP3 (latent transforming growth factor beta binding protein 3)
- ZNF345 (zinc finger protein 345)
- NCALD (neurocalcin delta)
- ANKRD13C-DT (ANKRD13C divergent transcript)
- HPSE (heparanase)
- DZANK1 (double zinc ribbon and ankyrin repeat domains 1)
- SLC20A2 (solute carrier family 20 member 2)
- GAMT (guanidinoacetate N-methyltransferase)
- NFE2L3 (NFE2 like bZIP transcription factor 3)
- GNB1L (G protein subunit beta 1 like)
- LY96 (lymphocyte antigen 96)
- WDR91 (WD repeat domain 91)
- STX17 (syntaxin 17)
- TRPS1 (transcriptional repressor GATA binding 1)
- TGFBR1 (transforming growth factor beta receptor 1)
- TIGD6 (tigger transposable element derived 6)
- ENTPD7 (ectonucleoside triphosphate diphosphohydrolase 7)
- STIMATE (STIM activating enhancer)
- ZNF124 (zinc finger protein 124)
- CD3D (CD3 delta subunit of T-cell receptor complex)
- PGGT1B (protein geranylgeranyltransferase type I subunit beta)
- ARRB1 (arrestin beta 1)
- FOSB (FosB proto-oncogene, AP-1 transcription factor subunit)
- RIN1 (Ras and Rab interactor 1)
- EPHB6 (EPH receptor B6)
- KCTD7 (potassium channel tetramerization domain containing 7)
- GABRA2 (gamma-aminobutyric acid type A receptor subunit alpha2)
- SNX16 (sorting nexin 16)
- SLC3A1 (solute carrier family 3 member 1)
- PRDM1 (PR/SET domain 1)
- ACP3 (acid phosphatase 3)
- MYBL1 (MYB proto-oncogene like 1)
- FLT4 (fms related receptor tyrosine kinase 4)
